# A549 FLLL32 10NM 72H

Organism: Homo sapiens
Source: Enrichr library Sciplex Drug Perturbation Signatures 2025
Set type: genes differentially expressed after treatment with a drug or compound
Resource: https://jaspar.elixir.no/

Up-regulated or higher (500):
MRPL13, MYO9A, MTUS1, BICC1, RNF38, SFSWAP, FAM107B, HSPA9, RFX3, DYM, MAP3K14, FOXP1, COL4A5, PCED1B, CLEC16A, PRPF3, RPL15, NCOA3, PCBP2, ZCCHC7, DNAH5, INSR, INVS, RAB2A, GCNT2,
RPS5, GOLGA4, CP, SP100, PDCD4, FNDC3A, SPOP, PROS1, HDAC7, WDR11, ABHD2, IL17RA, MEF2D, TAF15, NAMPT, CAMKMT, RBMS1, EIF3H, CNTNAP3, KAT6B, PIBF1, SERPINE2, CASK, RNF213, DENND5B,
MAML3, ZSWIM6, WDFY3, PDE1C, FBXW11, WSB1, SNAP25, PLXNB2, MYADM, TMED10, UBE2D2, IKBKB, INO80D, PRKRIP1, FCGBP, RPL13A, PRKCA, RPS3, VAV3, LPGAT1, KLHDC10, SYAP1, EPHA2, SKIL, CD55,
TSPAN14, DNM1L, SPRED1, AGR2, PIAS1, MYH9, TNRC6B, FILIP1, CSNK1A1, OSBPL1A, PTBP3, TMSB10, PLS3, PTPRF, FBXO34, BRD4, COL4A6, PTAR1, GORASP2, TCP11L2, ARHGAP12, RPS19, GOLM1, PHF20, USP3,
BMPR1B, BAG1, TOGARAM1, SWAP70, FBXO11, TFG, TTC28, XPR1, ITCH, APLP2, SLC2A13, EZR, KIAA1671, PPP6R2, CCNL1, XPO5, EHBP1, RERE, ODR4, ATE1, ZBTB20, BCAS1, FGA, RPL27A, CACNA2D1,
RAB1A, CORO1B, AFF4, CYTH1, LARP1B, PPP2R5C, SLC27A1, PDLIM5, USP40, PMEPA1, EML4, UBE2H, FBXW7, FCHO2, STOM, SMIM14, WIPF1, SREBF2, SMIM31, PIP5K1A, RPS6KA3, NSMCE2, ACACB, NUP210, PDXDC1,
SMURF2, ABCA3, XRN1, DCBLD2, USP9Y, AHI1, CERT1, ARIH1, CEMIP, UNC13B, MGLL, PDE4B, TBCK, LCOR, NTRK3, CPLANE1, ITPA, GPCPD1, SNX6, PER2, YIPF4, CAMK2N1, LOC102724023, RAPH1, ZNF367,
ADAMTS10, OGA, NLK, COPA, BMERB1, MYO1D, EGR1, SNX9, SMG6, DGKD, TMEM263, PARP6, DSCAML1, PRKRA, KIF1B, KANSL1, NOSTRIN, SELENOS, ST6GAL2, GPRC5A, BLVRB, ARF4, MAGI2, PON2, NRP1,
RPLP0, PRKD3, SRSF4, CLPX, EDN1, BRWD1, STRN3, CNST, LRRK2, TCAF1, ARF1, GABARAPL1, NFE2L2, HP1BP3, WRN, MLPH, HOOK3, EVI5, PPP4R3A, PCSK5, ZNF609, MMD, GFPT1, PPA2, JARID2,
CAMSAP2, ITSN2, MED13L, ENOSF1, SMAD2, PHLPP2, HSPA5, PLPP3, TRAM1, OGDH, ZMYM2, ORAI2, HNF1A, SCAMP1, ANXA11, SMOC1, PLCB1, C1RL, AGO3, DKK1, KLF5, OSMR, UBE3A, FANCC, DSTYK,
VCAN, SPATA6L, PROCR, TFPI, FAM177A1, NOL3, SERF2, TMEM156, CMTM4, METTL8, PDE10A, SPAG9, YAF2, FOCAD, TXNDC11, RBM39, THSD4, TCF25, ABCC3, PTK2, ZNF652, YWHAQ, GPAT3, RPL23, CNKSR2,
PCDH9, DNAAF9, KLF7, CPPED1, TPM1, RALGAPA2, ESYT2, UBN2, PIGU, DENND1B, HMBOX1, RC3H2, RAP1B, RSBN1L, CSTPP1, BIRC6, NEK9, ARFGEF1, PDE7A, NR4A3, SYT1, ST8SIA4, BASP1, FOSL1, CNTNAP3B,
BAZ2B, ARB2A, AXL, EIF4G3, CA12, ZKSCAN1, MUC5B, CHGB, TBL1XR1, ACTG1, NTMT1, ZNF33A, TIPARP, PPP4R3B, SLC2A3, SFMBT2, MACF1, DUSP5, CYP20A1, AUTS2, BCAR3, NR2C1, CYP24A1, RHPN2, KIFC3,
ARHGEF28, BCAS3, NECTIN2, ITPKC, PUS7, ROBO1, NRG1, SRP54, ZNF346, PBX1, RICTOR, PCCA, HID1, ECE1, P4HB, SVIL, GULP1, ETF1, ACOX1, RPS18, PLAUR, TENM3, TSC22D1, RBM6, INPP4B,
NR1D2, NEB, DOCK4, UTY, AP3B1, MPZL1, ITGB4, CAB39, SH3RF1, LARGE1, RRAS2, USP53, ARHGAP22, KMT5B, SEC63, RIPK1, UBE2E1, PRICKLE2, MBOAT7, TMLHE, UBR1, DSTN, TOP1, RPS9, H6PD,
DNAH14, HM13, ATG7, HECTD4, ETS2, CACNA1D, RNF19A, IGFBP3, ITFG2, SP3, GNB1, HDLBP, PTPRM, NBEA, ATOSA, PUM1, RASAL2, MCEE, EPB41L5, FNDC3B, RIOK3, HDGFL3, ARFGEF3, RPS6KB1, MIDEAS,
ZMYM4, PIK3C2A, ARPC2, TOM1L2, CNNM2, DCAF10, SMARCA1, PITPNA, PAPPA, MAP4K5, ALCAM, PDE4D, IMMP2L, LAMB1, GNAQ, CHD9, KLF3, FBXO33, PDIA3, LITAF, RAB5A, HMGCS1, LGSN, ZFP36L2, CALU,
CYSTM1, PDK4, EPS8, MPRIP, NFAT5, PPP1R13B, ATXN2, FBXO16, FAM114A1, TACC1, SLC23A1, RESF1, TSPAN15, RPS11, TCP11L1, TMOD3, NDEL1, RABGAP1, KIAA0232, HERC4, USP8, MAPK8, TNPO3, HEATR5B, KCNK6,
SLC35F5, MUC5AC, MIA3, SCFD1, B4GALT1, DHX32, YTHDF3, FKBP11, FKBP10, CYTH3, SMARCC1, NR4A1, SOX4, LIMS1, TGFBI, MUC13, NT5C2, SVEP1, ITGAV, RACK1, LDLRAD4, ATP2A2, SIPA1L3, PACS1, TGFBR2,
ETNK1, STK24, PATJ, RNF43, FN1, LNX1, SYNE1, PLEKHA6, TANC2, SRGAP1, ZNF33B, SLC25A37, TMEM41B, SIDT1, CEP95, IRS1, FUT8, MCU, YME1L1, CCDC91, GOLPH3, CNKSR3, EEF1A2, WIPI1, COQ10B

Down-regulated or lower (499):
AARS1, ABCC1, ABCC2, ABCC4, ABI2, ABTB3, ACACA, ACTN4, ADAM17, AGFG1, AK1, AKR1B1, AKR1B10, AKR1C1, AKR1C2, AKR1C3, ALDH1A1, ALDH3A1, ALG8, ANAPC5, ANKIB1, ANKLE2, ANKRD11, ANKRD17, ANLN,
ANXA1, ANXA2, AOPEP, ARHGAP11B, ARHGAP24, ARHGAP26, ARHGDIA, ARID1A, ARID4B, ARL4C, ASAP2, ASCC3, ASH1L, ASPH, ATAD2, ATAD5, ATP1A4, ATP1B1, ATP1B3, ATP5F1C, ATP6V0E1, ATRX, ATXN1, B3GALNT2, B4GALT5,
BLTP2, BMPR1A, BNC2, BPTF, BRCA1, BRI3BP, BSG, BTBD1, BUB1B, BZW2, C1GALT1, C2CD3, CALD1, CALR, CAMK2D, CANX, CCAR1, CCDC12, CCND3, CCT4, CCT5, CDC42BPA, CDCA2, CDK19, CEACAM6,
CELF1, CENPE, CENPF, CENPP, CEP128, CEP192, CHCHD3, CHKA, CKAP5, CLIP1, CLPTM1, CLSPN, CLTC, CLU, CNOT10, CNTN1, COA1, COASY, COMMD1, COX15, COX8A, CRIM1, CRPPA, CRTC3, CSE1L,
CSNK2A2, CTSD, CUEDC1, CYRIB, DARS1, DCAF7, DDOST, DDRGK1, DHDDS, DIAPH3, DIDO1, DNA2, DNAJC5, DNAJC7, DNM1, DOCK10, DOCK5, DSCAM, DST, DTL, ECT2, EEF1D, EFL1, EFNA5, EGLN1,
EHD2, EIF2AK2, EIF2S2, EIF3A, EIF4G1, EIF5AL1, EIF5B, EIPR1, ELL2, ENO1, EPHX1, EPRS1, EPS15, ESCO2, EXOSC5, FADS2, FAF1, FAM222B, FANCA, FANCI, FBL, FBXL17, FBXO42, FDPS, FGD6,
FGFR1, FLNA, FLNB, FMNL2, FOXK2, FRMD3, FTH1, FTL, FUS, FZR1, GANAB, GAPDH, GART, GCLC, GCLM, GIPC1, GLS2, GLYR1, GMDS, GMPS, GNPDA1, GPATCH8, GPBP1, GPC1, GPC6,
GPX2, GRAMD1B, GSK3B, GSR, GTF2F1, GTSE1, H3-3B, HACD3, HADHB, HAUS6, HDAC4, HECW1, HERC1, HIF1A, HJURP, HMMR, HNRNPL, HNRNPR, HSP90AA1, HSP90AB1, HSP90B1, HSPA4, HSPD1, HSPH1, IGF2BP3,
INF2, INTS10, INTS7, IPO9, IQCB1, ITGA6, ITGB1, JMJD1C, KAT6A, KATNBL1, KDELR1, KDM5A, KIF11, KIF14, KIF18A, KIF18B, KIF20B, KIF21A, KIF2A, KIF4A, KNL1, KNTC1, KPNA6, KPNB1, KRT18,
KRT7, KRT8, KRT81, KTN1, LAMC1, LAMP2, LARP1, LARS2, LASP1, LCLAT1, LDHA, LIN9, LMNA, LMTK2, LOC112694756, LOXL2, LPAR1, LPP, LRBA, LRCH3, LRIG1, LRP10, LRP12, LRP6, LRP8,
LRPPRC, LRRC28, LRRFIP2, MAN2A1, MAP4K3, MAVS, MB21D2, MBNL1, MCM4, MED12, MED27, MEF2A, MELK, MGST1, MIS18BP1, MKI67, MKLN1, MLEC, MOSMO, MPG, MSRB3, MUSK, MVP, MYO10, MYO18A,
MZT2A, NAA25, NCOA2, NDC1, NF1, NGLY1, NOVA1, NPAS2, NPM1, NQO1, NR6A1, NRCAM, NRIP1, NSD2, NUCKS1, NUP160, NUSAP1, NVL, OLA1, OSGIN2, PARD3, PARG, PARPBP, PCDHB16, PCLAF,
PCYOX1, PDE8A, PDIA6, PEAK1, PFN1, PGRMC1, PHACTR4, PHB1, PHB2, PHF14, PHF3, PHGDH, PIR, PKM, PNPT1, POLA1, POLK, POLR2L, PPHLN1, PPM1G, PPM1H, PPP1CB, PPP1R9A, PPP2R2C, PPP4R1,
PRC1, PRDM4, PRDX1, PRKDC, PRNP, PROC, PRPF8, PRR11, PRRC2C, PSPH, PTGES3, PTMA, PTPN11, PTPRA, PTPRJ, PTPRS, PUM3, RAB10, RAB3GAP1, RABL6, RAD18, RAD21, RAD51B, RARRES1, RBL1,
RBM26, RCC1L, RDH11, RFWD3, RNF216, ROCK2, RPL19, RPL23A, RPL27, RPL30, RPL8, RPLP1, RPLP2, RPS16, RPS2, RRM2, RSPO3, RTN3, RTN4, S100A10, S100A6, SAE1, SAMD4B, SARS2, SCD,
SDC1, SEL1L3, SENP6, SERPINE1, SET, SETDB1, SFT2D2, SFTPA2, SFXN5, SGMS1, SH3D19, SIK2, SLC12A2, SLC19A1, SLC1A5, SLC20A2, SLC25A13, SLC2A6, SLC3A2, SLC44A1, SLC71A2, SLC7A11, SLC7A5, SLIT3, SLTM,
SMAD3, SMARCA4, SMARCAD1, SMC3, SMC4, SMYD3, SNRPB, SNX5, SPIDR, SPIRE1, SPRED2, SPTBN1, SQSTM1, SRRM2, SSH2, STIP1, STX8, SUPT3H, SYNE2, SYNJ2, SYNM, TACC3, TAGLN2, TANC1, TAOK1,
TAPBP, TBC1D4, TBC1D5, TBK1, TBL1X, TGFBR3, TGIF1, THOC2, TIAL1, TKT, TLK1, TM9SF3, TMBIM6, TMEM245, TMPO, TMX2, TNPO1, TNRC18, TOB1, TOP2A, TOP2B, TP53, TPR, TPX2, TRIM44,
TRIP12, TRPM7, TRUB2, TSC2, TTC17, TUBA1B, TUBB, TXNRD1, U2SURP, UBA2, UBAP2, UBE2E2, UBE2M, UBL4A, UBR2, UBR5, UBTF, UCHL1, UGDH, UNK, UPF3B, USP22, USP9X, VDAC2, VMP1,
VPS35L, VPS72, VRK1, VTI1A, WASHC5, WDHD1, WDR43, WDR62, WWOX, WWTR1, XPO1, XPO7, XRCC5, XXYLT1, YWHAB, ZBTB38, ZC3H3, ZCCHC8, ZFR, ZMAT4, ZNF461, ZNRF3, ZSWIM7, ZZEF1
